Organism: Mus musculus
Source: Enrichr library RNA-Seq Disease Gene and Drug Signatures from GEO
Set type: genes differentially expressed between conditions of a GEO RNA-seq study
Resource: http://www.ncbi.nlm.nih.gov/geo/

Up-regulated or higher (498):
Aldh2, Pold1, Map2k2, Rpl15, Wdr18, Ddx23, Lrrc59, Snrpa, Tcof1, Zmiz2, Pdap1, Sart1, Rpl18, Rpl34-ps1, Agrn, Klf2, Rps25, Anp32a, Odf2, Ccdc124, Ltbp4, Actg1, Rpl21, Flna, N4bp3,
Eif3k, Pfkl, Phgdh, Rbm14, Sod1, Psmb5, Cherp, Khsrp, Gtf2f1, Luc7l3, Rpl35rt, Rbm38, Ndufs8, Fau, Srrt, Rpl29, Ndufa11, Mbd3, Numa1, Mtcl1, Psmd4, Ppp6r1, Lamtor2, Prpf38b, Snrpb,
Mrpl2, Paf1, Rpl23, Ddx27, Tmem38b, Dazap1, Psmb6, Hmga1b, Fscn1, Smarca4, Ppp1r14b, Vars1, Myl6, Rrp15, Cdt1, Aldoa, Eif3h, Zc3h13, Nudc, Itpr3, Nacc1, Elob, Mcm5, Pcbp1, Eef2,
Safb, Scaf1, Bola2, Oaz1, Tcf3, Gm13237, Polr2i, Igfbp2, Ehmt2, Nr0b1, Fbl, Psmc1, Cactin, Basp1, Psma7, Rps26, Gm9625, Gpatch4, Rpl37rt, Rbm8a, R3hcc1, Cyb5r3, Ubtf, Upf1, Slc2a1,
Nup62, Gm8730, Bex1, Gm15500, GM20390, Rplp1, Gm9843, Xab2, Atp5if1, Hspb1, Rps29, Dctpp1, Incenp, D8Ertd738e, Gm15387, Uba52rt, Rps21, Rpl36, Cct7, Mif, Gpx4, Tuba1a, Rpl37, Eif3g, Spc24,
Ubxn1, Rps4l, Nasp, Puf60, Pin1, Thop1, Pfdn1, Tpm3, Rps5, Lama5, Rpl11, Bcar1, Chaf1a, Hirip3, Bag6, Snrpd3, Sart3, Rpl13, Uqcrh, Bcam, Lrrc47, Actn4, Chmp4b, Rpl4, Exosc4,
Hcfc1, Eif4a3, Serf2, Gm4332, Pcbp4, Smc1a, Ddx54, Rps7, Cox6c, Hnrnpa3, Gm12338, Hnrnpdl, Ahcyl, Sec61b, Rex1bd, Tbl3, Gpx1, L1td1, Zfp296, Gnb2, Dnajc8, Prmt1, Kifc3, Taf15, Llph-ps2,
Rbm25, Gm13841, Prelid1, Gm10443, Jup, Tbcb, Cdk11b, Snrnp70, Hnrnpab, Gm10275, Rpl31, Emc8, Pou5f1, Tubb3, Eif3c, Hnrnpa0, Actb, Rpl36a-ps2, Rpl36a, Sec13, Rps6-ps4, Bop1, Farsa, Rpl35, Rpl10a, Plec,
Fkbp4, Rpl15-ps2, Chd4, Hnrnpm, Maz, Gm10052, Rps18, Clta, Rrp9, Park7, Pdzd4, Ahdc1, Ppan, Fasn, Lmnb1, Snrpf, Atp5mc1, Tmsb10, Rnf220, Safb2, Selenoh, Gm6311, Rps2, Lsm4, Gse1,
Cep250, Rps20, Ifitm2, Nop53, Ndufs7, Fus, Rpl19, Las1l, Dohh, Itga3, Lonp1, Ndufa13, Clpp, Sem1, Shmt2, Gm4617, Rps12-ps3, Utf1, Ubald2, Tomm40, Prkcsh, Rpl38, Erf, Mad1l1, Edf1,
Stip1, Krt42, Rpl28, Ddx46, Rack1, Zc3h18, Gadd45gip1, Capns1, Mybbp1a, Atp5me, Col18a1, Rps8, Anp32b, Chtf18, Rps17, Pfn1, Raly, Tpt1-ps3, Ubap2, Rrp1, Tkt, Pgam1-ps2, Myh9, Aprt, Ezr,
Serbp1, Uqcr11, Hook2, Zfp219, Ppm1g, Gm9794, Rps15, Aars1, Nol7, Tufm, Gm8210, Ndufs6, Tle5, Mt1, Leo1, Ftsj3, Trir, Gm28661, Isyna1, Hmgn5, Hmgb2, Atad3a, RP23-74O12, Akap12, Gm13092,
U2af2, Rps13-ps1, Abcf1, Erdr1x, Ewsr1, Ier2, Gm10359, mt-Nd4l, Cox5b, Dhx38, Fth1, Gm4149, Rrs1, Rpl14, Ankrd11, Rps16-ps2, Dctn1, Lmnb2, Csnk1g2, Supt5, Rps16, Fzr1, Erh, Tubb4b, Hnrnpd,
Naca, H2ax, Rnf44, Ints1, Eif4ebp1, Usf1, Ndufb8, Gm7666, Rps10, Rpl8, Stoml2, Cdc37, Hmga1, Tuba4a, Cyc1, Use1, Rpl27a, Polr2e, Rpl28-ps1, Gatad2a, Palm3, Ruvbl2, Gm12191, Sox2, Ptbp1,
Klhdc4, Rrbp1, Gm12671, Chchd10, Rpl37a, Calm3, Eno1, Atp5f1d, Rps19, Pdcd5, Rpl18a, Psmc3, Rps13, Gm8203, Ube2s, Gm5641, Lyar, Map1s, Nosip, Srebf2, Psmb4, Piezo1, Acin1, Apoe, Mcm2,
Rps15a, Ndufb7, Timm13, Eif5b, Rpl13a, Rps3, Gm10146, Pkm, Tubb5, Rplp2, Rps28, Ccdc12, Rpl32, Zfp622, Mrpl12, Gm10241, Parp1, Znrd2, Ptprf, Rbm10, Eif4a-ps4, Fkbp8, Ppig, Uqcrq, Eef1a1,
Gcn1, Rpl24, Ptms, Rpl31-ps8, Rcc2, Jund, Eef1b2, Snrpd2, Rpl10, Chchd2, Myh10, Uqcrc1, Rpl3-ps1, Rpl26, Pabpn1, Mlf2, Hsp90ab1, Phb2, Aamp, Cad, Cfdp1, Eif6, Epcam, Cox8a, Gm10163,
Cotl1, Adarb2, Gm8186, Rpl27, Cxxc1, Gm7536, Rps24, Pebp1, Eif3a, Rps3a3, Calr, Ybx3, Rplp0, Rps12, Rpl34, Csrp2, Ndufa7, Llgl2, Hspg2, Cdc34, Surf6, Tln1, Rpl7a, Ybx1, Ptk7,
Sfn, Nucleolin, Ckb, Sf3b4, Uhrf1, Gm10175, Psmc5, Uba52, Anp32e, Rpl23a, Ruvbl1, Rps23-ps1, Rpl27-ps3, Hdgfl2, Eno1b, Guk1, Tuba1b, Mybl2, Uqcr10, Pfdn2, Tubb2b, Midn, Arpc1b, Srm, Rps3a1,
Txlna, Ssbp4, Sf3a2, mt-Atp8, Rps9, Upf3a, Psmd3, Bex3, Nhp2, Pnn, Rpl41, Hras, Ftl1, Rpsa, Arhgdia, Atp5f1e, Tbca, Rpl17, Alyref, Idh3g, Ncor2, Nolc1

Down-regulated or lower (495):
Ywhah, Nup153, Gab1, mt-Atp6, Hdlbp, Glud1, Ganab, Cdc27, Sumo2, Tra2b, Jarid2, Zfp42, Rex2, Stt3a, Psmd12, Trim24, Gm10123, C1qbp, Atp2a2, Xrn2, Nup85, Calm2, Prdx2, N4bp1, Tasor2,
Xpo5, Pcnp, Rbpj, Atp6v1b2, Eif2s3x, Ubb, Nufip2, Trp53inp1, Urb2, Sfr1, Mapk1, Ctnna1, mt-Cytb, Kdm1a, Klhl13, Mid1, Slc38a2, Pa2g4, Hnrnpu, Tfdp1, Rnf2, Sf3b3, Sirt1, Cul4b, mt-Nd1,
Nxf1, Hnrnpl, Rif1, Ipo7, Smg1, Naa15, Scd2, Ppp2r1a, Cdh1, Eif4a1, Etf1, Capza2, Ipo9, Kat7, Cdk4, Tomm70a, Plekhf2, Mapre1, Srsf10, Ndufs1, Nup160, Usp34, Kpna1, Tmem72, Psme3,
Huwe1, Eif4g2, Atrx, Noct, Usp9x, Etv5, Rbbp4, Srsf3, Mat2a, Hif1a, Ssr3, Sae1, Vdac1, Mkrn1, Ctps1, Abce1, Rpl15-ps3, Ssr1, Srsf6, Heatr1, Hspa5, Rbbp7, Oga, Brix1, Ube2d3,
Rps3a2, Ptcd3, Larp4, Asns, Zfp980, Rpl10-ps3, Srrm1, Dhx15, Elavl1, Ppia, Plaa, Cops2, Mcl1, Amd1, G3bp2, Gtf3c2, Csde1, Cep192, Ivns1abp, Ilf2, Ppp2ca, Gapdh, Ncor1, Nvl, Rab7,
Prdx6, Pias2, Ddx5, Smu1, Ckap5, Gm15459, Cdc5l, Rad21, Nup133, Tpp2, Tsn, H3f3a, Slc20a1, Txnl1, Zfp106, Actr3, Odc1, Hsp90b1, Manba, Xrcc5, Rps23, Picalm, Eif5, Kdm3a, Eef1g,
Smarcad1, Gabarapl2, Nup205, Vdac3, Pum2, Ctnnd1, Api5, Tjp1, Srrm2, Senp3, Pnp, Cdc42, Ranbp2, Eif2s2, Trim28, Prdx1, Gm29216, Ptges3, Ran, Rest, Ctnnal1, Tmem131, Rnf4, Ddx1, Trip12,
Anapc1, GM15662, Ddx21, mt-Nd4, Gnl3, Canx, Ppp4r3a, Ranbp1, Srsf7, Peg10, Utp20, Tardbp, Ptp4a2, Atic, Lypla1, Cct8, Orc2, Hnrnpf, Kpnb1, Copz1, Hnrnpc, Ywhaz, Msh2, Sgk1, Hat1,
Khdrbs1, Dnmt3l, Zfp600, Nap1l1, Fkbp3, Cul3, Csnk1a1, Zfp281, Ddx3x, Ccnb1, Polr2b, Psme4, Nudt4, Rtn4, Azin1, Kdm5b, Slc7a3, Trp53, Celf1, Ipo5, Btf3, Eprs1, Aff4, Tpt1, Hnrnpk,
Snx5, Atp1a1, Txnip, Ctnnb1, Ywhab, Ogt, Hells, Zfp638, Got2, Usp48, Srsf5, Rrm2, Rab1a, Eif4e, Srsf1, Wapl, Tex10, Cdc73, Ppp1ca, Gpbp1, Ccna2, Cse1l, Gemin4, Mcm6, Psmd1,
Bltp2, Eif1, Supt16, Slc38a4, Gm42927, Dnajb6, ADSS, Lin28a, Vps35, H2az1, Dbf4, Prpf8, Nup93, Hnrnph1, Arl6ip1, Erhrt-ps, Jpt2, Tmpo, Gdi2, H3f3b, Tsc22d1, Ash2l, Matr3, Jade1, mt-Nd5,
Nucks1, Eif3e, Kpna2, Slc25a3, Morf4l2, mt-Nd2, Igf2bp1, Ect2, Zfp57, Sf3b1, Cggbp1, Tcea1, Prkci, Rpl10a-ps1, Eif2a, Cct4, Fbxo15, Papola, Sinhcaf, Otud4, Wnk1, Rbm39, Ola1, Gart, Usp7,
Tor1aip2, mt-Co3, Yme1l1, Tasor, Mreg, Cnot1, Rps2-ps10, Tnpo1, Glul, Cmah, Rlim, Sall4, Naa50, Asnsd1, Polr2m, Gspt1, Rbm26, Uba1, Rrn3, Top2a, Cd164, Farsb, Eif3b, Usp14, Etnk1,
Hspa8, Sumo1, Got1, Larp1, Ddx18, Pcbp2, Rfwd3, Ireb2, Rad23b, Fem1b, Sp1, Syncrip, Dtl, Hmgb1, Bub1, Cripto, Sms, Ssrp1, Tra2a, mt-Co2, Msh6, Setx, Ppp1ccb, Ghitm, Ywhaq,
Nedd4, Spp1, Nanog, Hmgcs1, Nsd1, Fam169a, Lars2, Wdr36, Mtf2, Rps7-ps3, Atxn10, Esco2, Fxr1, Ahctf1, mt-Co1, Ddx17, Sfpq, Hmgxb4, Ap1g1, Tnks2, Cltc, Atp13a3, Ccne1, Pafah1b1, Hspd1,
Ddx6, Cacybp, Wdr75, Baz2a, Tomm20, Utp6, Dstn, Pds5a, Mtch2, Rpl7, Hnrnpa1, Rac1, Hnrnpa2b1, Ppid, Gnb1, Arpc2, Kpna2rt, U2surp, Rps6, Anln, Sparc, Nifk, Tnpo3, Pdha1, Rps4x,
Uba2, Dars1, Suz12, Ticrr, Enah, Ccng1, Trim59, Gmps, Vdac2, Hsp90aa1, Copa, Psmb7, Npepps, mt-Nd6, Dppa5a, P4hb, Cand1, Smg7, Tead1, mt-Nd3, Adh5, Dnaja1, Bclaf1, Zc3h11a, Arcn1,
Npm1, Tfcp2l1, Cip2a, Bzw1, Pdia3, Xpo1, Cbx5, Kpna3, Ubr5, Mbtd1, Zfp988, Rpl7l1, Sbno1, Chd1, Zfp706, Ywhae, Qki, Mdh2, Srsf2, Prmt5, Glrx3, Paics, Ptp4a1, Morf4l1, Zfp979,
Cdv3, Vcp, Caprin1, Slc2a3, Wdr77, Sall1, Lars1, Rps11, Eif4a2, Uqcrc2, Smarca5, Impdh2, Nup98, Gm9531, Gm21092, Tet1, Pgk1, Ppp1cb, Agfg1, Ttll4, Alg13, Tgif1, Ddb1, Csnk2a1, Actr2,
Hspa9, Pgam1, Dhx9, Mdm4, Akr1a1, Ppip5k2, Rnf138, Rybp, Eif3m, Nckap1, Dppa2, Zfp207, Tcp1, G3bp1, Mga, Utp4, Skp1, Cct2, Rsl1d1, Tfrc

Gene set: KH-CB19 Embryonic stem cells 0 hrs GSE57231
Study: GSE57231
